Gene list: Hes1 OE mouse GSE54622 sample 2771
Species: Mus musculus
Database: Enrichr library Gene Perturbations from GEO
Study: GSE54622
Set type: genes differentially expressed after knockdown, knockout, mutation or overexpression of the named gene
Resource: http://www.ncbi.nlm.nih.gov/geo/

Up-regulated or higher (460):
1110003F02Rik, 1110046J04Rik, 1110059G02Rik, 2210039B01Rik, 2310076G05Rik, 2410006H16Rik, 2500002B13Rik, 2610316D01Rik, 2810049E08Rik, 3110021A11Rik, 4930532J02Rik, 4933412E12Rik, 4933427D14Rik, 5031425E22Rik, Grp, 5930409G06Rik, 6330409D20Rik, 9130024F11Rik, 9330179D12Rik, Abca8b, Abcb1a, Abtb3, Adamts20, Adamts5, Adamts1, Adamts6,
Adamtsl3, Adcy8, Adm, Adra2a, Afap1l1, Afg2b, AI854517, AIM1, Ajuba, Akap19, Alk, Alkbh2, Amn, Angpt1, Ankrd34b, Ankrd63, Antxr2, Ap1s3, Apol9b, Ar, Arg2, Arid5a, Arpc3, Arsj, Ascl2,
Atp10a, Atp12a, Avpr1a, B2m, Bambi, Batf3, Bbx, BC023105, Bcl2l11, Blnk, Bmp2, Bmp4, Bmp6, Bmp7, Bnc2, Bst2, C1ra, C1rb, C86753, Calca, Calcr, Casp1, Casp4, Catsperz, Cbln1,
Cbln4, Ccdc71, Ccl2, Ccl3, Ccl4, Ccl5, Cd274, Cd69, Cd83, Cdc50b, Cdh1, Cdkn1a, Cdkn1c, Cdkn2a, Cgas, Chac1, Chrdl2, Chst7, Ciart, Cited1, Cited2, Cldn23, Clec2d, Clk1, Cmtm8,
Cnksr3, Coch, Coxfa4l3, Cry1, Ctrl, Cwh43, Cxcl1, Cxcl10, Cxcl11, Cxcl2, Cyp26a1, Cyp4v3, D930003E18Rik, Daxx, Ddx60, Dleu2, Dleu7, Dll1, Dlx4, Dmrt2, Drgx, Dtx3l, Eaf2, Ebf2, Edaradd,
Egr1, Egr2, Eif2ak2, En2, Eomes, Epop, Extl1, Eya4, Fap, Fbn2, Fcgr3, Fev, Fgf9, Fos, Fosb, Fosl1, Foxa1, Foxc1, Foxc2, Foxd1, Foxd4, Foxf1, Foxl2os, Fthl17-ps1, Fzd2,
Fzd5, Fzd8, Gadd45a, Gadd45b, Galr2, Gata2, Gbp10, Gbp2, Gbp2b, Gbp6, Gbx1, Gbx2, Gch1, Gdf15, Gdnf, Gdpd3, Gfi1, Gfra1, Glis3, Gls2, Gm10710, Gm11772, Gm12371, Gm13275, Gm15577,
Gm15663, Gm19980, Gm20559, Gm2897, Gm9706, Gm9748, Gm9757, Gpat3, Gpr50, Gpr83, Grem1, Grm8, Gsc, Gsx1, H2-K1, H2-M3, H2-Q5, H2-Q6, H2-Q7, H2ac19, Has2, Hbegf, Helz2, Herc6, Hk2,
Hmox1, Hmx1, Hoxc8, Hoxd1, Hs3st2, Hs3st4, Hsd3b7, Hspa1l, Htr5b, Htra4, Ier3, Ifi202b, Ifi203, Ifi204, Ifi205, Ifi211, Ifi35, Ifi44, Ifi47, Ifih1, Ifit1, Ifit1bl1, Ifit2, Ifit3, Ifna1,
Ifna11, Ifna2, Ifna4, Ifna5, Ifnab, Ifnb1, Ifnz, Igf2bp2, Igtp, Iigp1, Il15ra, Il33, Il6, Ing2, Inpp5b, Iqgap2, Irf1, Irf2, Irf7, Irgm2, Irs4, Irx2, Irx3, Irx5, Isg15,
Isg20, Islr2, Itpr1, Jun, Kcnk12, Kctd8, Kif26a, Kif26b, Klf4, Klhl1, Klhl14, L3hypdh, Laptm4a, Lef1, Lgals8, Lgr5, Lhx3, Lhx4, Lhx8, Lmo1, Lmo2, Lmo4, LOC102639375, Lox, Lratd2,
Man1a, Mbnl3, Mdfic, Mei4, Meikin, Met, Misp3, Mkx, Mlf1, Mlkl, Mndal, Mnx1, Mrap2, Mrm1, Msc, Mx1, Mx2, Myb, Mybl1, Nmi, Ndrg1, Nkx2-2, Nkx6-1, Nkx6-2, Nlrc5,
Nod1, Nr0b1, Ntng1, Nts, Nupr1, Oas1a, Oas1b, Oasl1, Oasl2, Ovgp1, Ovol2, Oxtr, Parp14, Parp3, Parp4, Parp8, Pawr, Pcdh10, Pcdh19, Pde5a, Pde8b, Phactr2, Phf11d, Phlda1, Pim1,
Pitx2, Plec, Plekhh3, Pml, Polg2, Rbp4, Pou4f1, Pou4f2, Pou4f3, Pparg, Ppm1k, Prph, Prss16, Psmb10, Psmb8, Psmb9, Psme1, Ptf1a, Ptger2, Ptger4, Pth1r, Pth2r, Ptpn22, Rassf5, Rassf7,
Rbm15, Rbm43, Rbm46, Rbms1, Recql4, Relb, Rem2, Rgs9bp, Rigi, Rnd1, Rnd3, Rsad2, Rwdd2a, S100a10, S100a11, S100a6, Samd9l, Sap30, Satb2, Scn4b, Sdc1, Serpinb9, Serpind1, Serpine1, Serping1,
Setdb2, Sfmbt2, Sfrp2, She, Shh, Shisa2, Six3, Six4, Skor1, Slc10a4-ps, Slc1a5, Slc1a6, Slc22a21, Slc27a2, Slc35d3, Slc6a4, Slfn8, Smagp, Smim3, Snhg17, Socs3, Xdh, Sowahb, Spin4, Sprr1a,
St14, St8sia6, Stbd1, Stk10, Stk26, Swap70, Sytl2, T, Tacr3, Tal1, Tap2, Tapbp, Tbx18, Tbx21, Tcfl5, Tchh, Tcp11l2, Tent5a, Tfap2c, Tfpi2, Tgfb3, Tgif1, Tgtp1, Tll1, Tm6sf1,
Tmem140, Tmem163, Tnfrsf12a, Tnfsf9, Tox3, Trhde, Trim21, Trim30a, Trim30d, Trim56, Trim66, Tshz1, Tspo, Ttc6, Tuft1, Ugt8a, Unc45b, Ung, Vgll3, Vip, Vsig10, Vwc2, Whamm, Xaf1, Ypel4,
Ypel5, Zbp1, Zc3hav1, Zfas1, Zfhx3, Zfhx4, Zfp503, Zic3, Zup1

Down-regulated or lower (140):
- 2210008F06Rik (RIKEN cDNA 2210008F06 gene)
- 2810459M11Rik (RIKEN cDNA 2810459M11 gene)
- 3300002P09Rik (RIKEN cDNA 3300002P09 gene)
- A2m (alpha-2-macroglobulin)
- Aard (alanine and arginine rich domain containing protein)
- Ackr3 (atypical chemokine receptor 3)
- Acot1 (acyl-CoA thioesterase 1)
- Acsbg1 (acyl-CoA synthetase bubblegum family member 1)
- Adam12 (ADAM metallopeptidase domain 12)
- AI464131
- Aldh1a1 (aldehyde dehydrogenase family 1, subfamily A1)
- Aldoc (aldolase C, fructose-bisphosphate)
- Apoe (apolipoprotein E)
- Aqp4 (aquaporin 4)
- Arhgap11a (Rho GTPase activating protein 11A)
- Ascl1 (achaete-scute family bHLH transcription factor 1)
- Atf1 (activating transcription factor 1)
- Atp1a2 (ATPase, Na+/K+ transporting, alpha 2 polypeptide)
- Aurkb (aurora kinase B)
- Bcan (brevican)
- Bcat2 (branched chain aminotransferase 2, mitochondrial)
- Birc5 (baculoviral IAP repeat-containing 5)
- Bpifc (BPI fold containing family C)
- Bub1 (BUB1, mitotic checkpoint serine/threonine kinase)
- Cbr3 (carbonyl reductase 3)
- Ccnb1 (cyclin B1)
- Ccnb2 (cyclin B2)
- Cd9 (CD9 antigen)
- Cdca5 (cell division cycle associated 5)
- Cdca8 (cell division cycle associated 8)
- Cdk1 (cyclin dependent kinase 1)
- Cdkn3 (cyclin dependent kinase inhibitor 3)
- Cenpe (centromere protein E)
- Cenpf (centromere protein F)
- Cenpi (centromere protein I)
- Cep55 (centrosomal protein 55)
- Chsy1 (chondroitin sulfate synthase 1)
- Ckap2 (cytoskeleton associated protein 2)
- Ckap2l (cytoskeleton associated protein 2-like)
- Cldn10 (claudin 10)
- Cmtm5 (CKLF-like MARVEL transmembrane domain containing 5)
- Cox6b2 (cytochrome c oxidase subunit 6B2)
- Crip1 (cysteine-rich protein 1)
- Crtap (cartilage associated protein)
- Cryab (crystallin, alpha B)
- Cybrd1 (cytochrome b reductase 1)
- D630004N19Rik (RIKEN cDNA D630004N19 gene)
- Dbi (diazepam binding inhibitor)
- Depdc1a (DEP domain containing 1a)
- E130114P18Rik (RIKEN cDNA E130114P18 gene)
- Eva1a (eva-1 homolog A, regulator of programmed cell death)
- Fabp7 (fatty acid binding protein 7, brain)
- Galnt1 (polypeptide N-acetylgalactosaminyltransferase 1)
- Gas1 (growth arrest specific 1)
- Gas2l3 (growth arrest-specific 2 like 3)
- Gatm (glycine amidinotransferase (L-arginine:glycine amidinotransferase))
- Gfap (glial fibrillary acidic protein)
- Gja1 (gap junction protein, alpha 1)
- Gm9798 (predicted gene 9798)
- Gprc5b (G protein-coupled receptor, family C, group 5, member B)
- Gpx7 (glutathione peroxidase 7)
- Gpx8 (glutathione peroxidase 8 (putative))
- Grin2c (glutamate receptor, ionotropic, NMDA2C (epsilon 3))
- Gstk1 (glutathione S-transferase kappa 1)
- Gstm1 (glutathione S-transferase, mu 1)
- Hepacam (hepatocyte cell adhesion molecule)
- Hes1 (hes family bHLH transcription factor 1)
- Hes5 (hes family bHLH transcription factor 5)
- Homer3 (homer scaffolding protein 3)
- Hspa1a (heat shock protein family A (Hsp70) member 1A)
- Hspa1b (heat shock protein family A (Hsp70) member 1B)
- Htra1 (HtrA serine peptidase 1)
- Igsf11 (immunoglobulin superfamily, member 11)
- Itgb5 (integrin beta 5)
- Kcne5 (potassium voltage-gated channel subfamily E regulatory subunit 5)
- Kcnj10 (potassium inwardly-rectifying channel, subfamily J, member 10)
- Kif20a (kinesin family member 20A)
- Kif22 (kinesin family member 22)
- Lcat (lecithin cholesterol acyltransferase)
- Lgals1 (lectin, galactose binding, soluble 1)
- Lrrc75b (leucine rich repeat containing 75B)
- Lsp1 (lymphocyte specific 1)
- Lyn (Lyn proto-oncogene, Src family tyrosine kinase)
- Mamdc2 (MAM domain containing 2)
- Mdk (midkine)
- Mfge8 (milk fat globule EGF and factor V/VIII domain containing)
- Mgst1 (microsomal glutathione S-transferase 1)
- Mki67 (antigen identified by monoclonal antibody Ki 67)
- Mlc1 (megalencephalic leukoencephalopathy with subcortical cysts 1 homolog (human))
- Mmp3 (matrix metallopeptidase 3)
- Ndp (Norrie disease (pseudoglioma) (human))
- Ndrg2 (N-myc downstream regulated gene 2)
- Arc (activity regulated cytoskeletal-associated protein)
- Nt5c (5',3'-nucleotidase, cytosolic)
- Nt5dc2 (5'-nucleotidase domain containing 2)
- Olig1 (oligodendrocyte transcription factor 1)
- Pbk (PDZ binding kinase)
- Pcdha11 (protocadherin alpha 11)
- Pclaf (PCNA clamp associated factor)
- Pdpn (podoplanin)
- Pierce1 (piercer of microtubule wall 1)
- Pimreg (PICALM interacting mitotic regulator)
- Pla2g7 (phospholipase A2, group VII (platelet-activating factor acetylhydrolase, plasma))
- Plekhb1 (pleckstrin homology domain containing B1)
- Plpp3 (phospholipid phosphatase 3)
- Pm20d2 (peptidase M20 domain containing 2)
- Ptn (pleiotrophin)
- Ptprz1 (protein tyrosine phosphatase receptor type Z, polypeptide 1)
- Pmp22 (peripheral myelin protein 22)
- Rfx4 (regulatory factor X, 4 (influences HLA class II expression))
- Rgs5 (regulator of G-protein signaling 5)
- Rlbp1 (retinaldehyde binding protein 1)
- Rnf149 (ring finger protein 149)
- Rrm2 (ribonucleotide reductase M2)
- S100a16 (S100 calcium binding protein A16)
- S1pr1 (sphingosine-1-phosphate receptor 1)
- Scrg1 (scrapie responsive gene 1)
- Septin9 (septin 9)
- Serpinb2 (serine (or cysteine) peptidase inhibitor, clade B, member 2)
- Sgo2a (shugoshin 2A)
- Shc4 (SHC (Src homology 2 domain containing) family, member 4)
- Shcbp1 (Shc SH2-domain binding protein 1)
- Slc25a18 (solute carrier family 25 (mitochondrial carrier), member 18)
- Smad1 (SMAD family member 1)
- Smpdl3b (sphingomyelin phosphodiesterase, acid-like 3B)
- Sox2 (SRY (sex determining region Y)-box 2)
- Sox8 (SRY (sex determining region Y)-box 8)
- Spc24 (SPC24, NDC80 kinetochore complex component, homolog (S. cerevisiae))
- Spdl1 (spindle apparatus coiled-coil protein 1)
- Tead2 (TEA domain family member 2)
- Tex52 (testis expressed 52)
- Timp4 (tissue inhibitor of metalloproteinase 4)
- Tk1 (thymidine kinase 1)
- Tmem98 (transmembrane protein 98)
- Tril (TLR4 interactor with leucine-rich repeats)
- Ttpa (tocopherol (alpha) transfer protein)
- Tusc1 (tumor suppressor candidate 1)
- Ube2c (ubiquitin-conjugating enzyme E2C)
- Zcchc24 (zinc finger, CCHC domain containing 24)
- Zwilch (zwilch kinetochore protein)
